LIVF001-012
Homo sapiens, Enrichr library LINCS L1000 Chem Pert Consensus Sigs

Set type: genes differentially expressed after treatment with a drug or compound
Resource: https://maayanlab.cloud/sigcom-lincs/#/Download

Up-regulated or higher (245):
ABCG2, ACOX2, ACSF2, ADARB1, ADI1, AEBP1, AHNAK2, ALDOB, ANXA1, ANXA3, ANXA4, AOX1, ASB9, ASPH, ASPN, ATOX1, ATP10B, AXIN1, B3GNT2, BAG2, BPHL, C1S, CA12, CACYBP, CAPZA2,
CCL13, CCL18, CCL20, CCL8, CCN3, CDC42, CDH17, CFD, CLNS1A, CNN1, CNN3, COCH, COL11A1, COL6A2, COX17, COXFA4L2, CRIM1, CRY1, CTSK, CTSZ, CXCL1, CXCL11, CXCL13, CXCL5, CXCL8,
CXCL9, CYC1, CYFIP2, DEGS1, DES, DLD, DNAJB9, DNMT3A, DNPH1, DSP, DST, DUSP5, EDEM1, EFEMP1, ENOPH1, ENOSF1, ERBB3, EREG, ETFA, EXOSC4, F2RL1, FABP1, FADS1, FAR2, FBLN1,
FCHSD2, FERMT1, FGD6, FGFR4, FHL1, FSTL3, GAS1, GBP2, GCHFR, GCNT3, GPRC5A, GSDME, HACD1, HACD3, HCLS1, HDGFL3, HEBP1, HEBP2, HEPH, HHEX, HLA-DQA1, HLTF, HMGCS1, HOXB7, HSPB8,
IARS2, IDE, IFI44, IFI44L, IFRD2, IKBKB, IL18, INHBA, KANK1, KCTD12, KCTD3, KCTD5, KYNU, LACTB2, LAMB1, LEPR, LGALS4, LIMCH1, LOX, LRRN3, LSS, MAD2L1, MET, METRN, MFAP5,
MICALL1, MPPED2, MSRB1, MUC13, MYBL2, NACC2, NCK1, NME1, NME4, NOL3, NQO2, OAS3, OLR1, PALLD, PANK3, PAPSS2, PCLAF, PCNA, PCOLCE2, PDCD10, PDCD6IP, PDLIM3, PERP, PHB2, PIP,
PLAT, PLK2, PLN, PLOD2, PLPP2, POSTN, PRAME, PRKCA, PRL, PTGIS, RAB11A, RAB11FIP2, RAB23, RAB31, RAB4A, RAB9A, RAC2, RBBP4, REG1A, RHBDF2, RHOBTB1, RHOF, RNF7, RORA, RPL39L,
RPS27L, RPS4Y1, S100A10, SCD, SCRG1, SEMA3C, SERPINB1, SERPINB7, SERPING1, SLC19A2, SLC2A5, SLC37A4, SLC39A4, SLCO4A1, SMS, SMTN, SMYD2, SNRNP25, SNX11, SORD, SPAG4, SPARC, SPART, SRPX, STN1,
STOM, STUB1, SULF1, SUMO3, SVIL, SYBU, SYNM, TFRC, TGFBR2, TGM2, THOC7, THSD7A, TIMP3, TIPARP, TLE1, TM4SF20, TMEM100, TMEM126B, TMEM135, TMEM164, TMEM230, TOM1L1, TPD52, TPI1, TPM2,
TRAPPC3, TRAPPC4, TTC39A, TUBB2B, UCHL5, UGDH, UTP18, VAV3, VDR, VIL1, VIM, WASF1, WASHC4, WDR6, WIPF1, YEATS4, ZBTB16, ZBTB35, ZDHHC6, ZNF22

Down-regulated or lower (246):
ABCC5, ACKR3, ACTA1, ADGRG2, ADRA2A, AGR2, AKAP8, ALCAM, ANO3, AQP1, AQP3, ASRGL1, ATP2B1, ATP6V0E2, ATP8A1, ATP9A, B2M, BAD, BARD1, BASP1, BBX, BCAS1, BIN1, BUD23, CACNA2D2,
CADM1, CD34, CD44, CDC20, CDK19, CEBPB, CHD8, CHMP4A, CHMP6, CHN2, CHST1, CKM, CLDN10, CLDN3, CLU, COL2A1, CPM, CRK, CRYM, CX3CR1, CXCL14, CYP4B1, DAD1, DGLUCY, DHDDS,
DHRS9, DIAPH2, DIO2, DLK1, DNAJA3, DNAJC12, DRC9, ECM1, EEF1A2, EFNB3, EIF5A, ELOVL1, EMC3, ENPP1, EPHA4, EPHB6, EPHX1, ERGIC3, EXPH5, F13A1, FABP4, FBLN5, FBXW12, FGFR3, FKBP1B,
FLRT2, FOLR1, FOS, FRZB, GABRP, GANAB, GAREM1, GCC2, GLIPR1, GTF2H3, GUCY1A1, GUSB, HADH, HAT1, HAUS2, HBD, HELLS, HEXB, HMGB3, HP, HSD17B11, ID1, ID3, ID4, IER2,
IFI27, IGFBP2, ITGA6, ITGB1BP1, ITM2A, JAM3, JUN, KAZN, KCNE4, KCNJ2, KCNS3, KIF20A, KRT17, KRT19, KRT5, KRT7, L1TD1, LAPTM4B, LDB2, LDHB, LDLRAD4, LEF1, LGALS1, LMO2, LMO4,
LRRC17, LRRC31, LY6E, MAGED1, MAGOH, MAGT1, MAN1C1, MAP3K5, MAP4K4, MAP7, MB, MEF2C, MEOX2, MEST, MMP10, MMP7, MSLN, MSN, MT1E, MT1F, MYBL1, MYH10, MYL6B, MYOM2, NANOG,
NCALD, NLRP2, NOVA1, NPIPB3, NPY1R, NRGN, NTRK2, NTS, NUDCD3, OLFML2A, OS9, P4HTM, PADI2, PAIP2B, PBX1, PCMTD2, PCSK1, PEG3, PELI1, PENK, PFN2, PHTF2, PIP4K2C, PKP4, PNMA2,
PPIG, PPP1R13B, PPP1R3C, PRKACB, PRKCQ, PRKCZ, PROM1, PRUNE2, PTCH1, PTPRN2, RAB15, RASA1, RASGRP1, RGL1, RGS16, RNASE1, RNF167, RPS6KA2, RPS6KA5, RRAS2, S100P, SCG5, SCGB1D2, SCGB2A1, SCNN1A,
SCUBE2, SEC62, SEMA5A, SERPINA1, SERPINA6, SEZ6L2, SH3BGRL, SLC25A11, SLC2A10, SLPI, SMAD1, SOBP, SPAG16, STEAP3, STIP1, SYT1, TACSTD2, TBC1D8, TCF7, TCTN1, THY1, TIAM1, TKT, TLE4, TM9SF3,
TMSB15A, TMT1A, TNFRSF21, TNFSF10, TNNC1, TPBG, TSPAN13, TSPYL5, TXNIP, VWA5A, WEE1, WNT5A, YTHDC1, ZBTB38, ZNF160, ZNF264, ZNF419, ZNF586, ZNF587, ZNF611, ZNF721
